RAB11FIP5
Homo sapiens, Harmonizome dataset LINCS L1000 CMAP CRISPR Knockout Consensus Signatures

RAB11 family interacting protein 5 (class I).  (NCBI Entrez Gene Database, 26056)

Link: https://ncbi.nlm.nih.gov/gene/26056
Set type: gene perturbation
Association: gene-gene associations by differential expression of gene A following perturbation of gene B
Measurement: gene expression by L1000 assay

Increased expression (249):
RPS4Y1, EIF1AY, ALCAM, SLPI, KDM5D, BGN, KRT7, NFIB, PWP1, MNAT1, CHEK1, MAGEA3, BIRC2, ANOS1, S100A2, CD58, NEBL, RXYLT1, RGS10, LMO3, LTF, NQO2, S100A8, LTA4H, SLC15A2,
CCL18, EFHD1, SPARC, TNFSF10, DOCK4, ANXA3, SDC1, AMIGO2, ID3, ANO1, RXRA, CRIP1, SLC47A1, SORD, TRIM2, WASHC4, KCNN4, ADK, FOXC1, DDX3Y, KYNU, ZNF185, CETN2, MYH10, SREBF1,
SMAD6, H2AZ2, CRIP2, CYP4F3, PROM1, LIMCH1, CSGALNACT1, MRTFB, ID1, CCN2, F2R, BBLN, BCHE, MAGEA12, DNAJC6, HEY1, DHTKD1, S100A7, SELL, LY75, CLPX, SORL1, MMP12, NR2F2, KRCC1,
GPRC5A, DCUN1D4, MMP7, KLHL23, LGALS13, FCHSD2, TCIM, COL5A2, BPHL, COL11A1, COL18A1, F5, FBP1, CX3CL1, RMI1, NPAT, S100A9, CLNS1A, XPO7, TFAP2C, CHPT1, KCNJ15, CYP26B1, CAMK2N1, NUSAP1,
PUF60, RPA3, AASDHPPT, EAF2, CHI3L2, SMCO4, ATXN1, VWA8, DMTF1, LTBP2, CSRP3, TAPBP, AGRN, RPS6KA1, NME4, TACSTD2, GRB14, PAPOLG, STK3, CXCL1, TBC1D31, RARRES1, AKR7A2, COL10A1, EAPP,
PBX1, CHST1, SPR, EFNA1, CTNNAL1, BASP1, ARHGDIB, CD302, THYN1, MAT2B, ANGPT1, KIF20A, ADGRG6, SRPRA, USP9Y, CKAP4, TFPI, TGM2, PALLD, TRPS1, TNS3, SRGN, WNT5A, TSEN2, KRT17,
TKTL1, RAB38, DDHD2, PAPSS1, CBR3, SEC14L1, NRGN, SLC39A4, CCR7, NEDD9, ACAD8, KRT5, FMO3, RNF130, CTSC, COL5A1, ABHD10, ATP6V1A, DNAJC1, MGP, LZTFL1, TTC3, KIF23, SCRG1, TEX30,
SLC6A14, GCHFR, GUCY1A1, GLCE, CHIT1, SLC27A2, ANXA6, ATP6V0A4, COMMD3, CYP4A11, CRIPT, DIO2, UPK1B, SPEN, NUP37, ZNF277, GSTO1, CUX2, ALDH5A1, EMD, IL27RA, APIP, GAA, ALAD, ALG5,
NETO2, FPR1, ZMIZ2, PIH1D1, USP10, CPVL, GPN3, SYNE2, SCGB1A1, BCL2A1, SFTPB, SLC26A2, HCRTR1, UBXN7, HSD17B8, RDH11, CCDC28A, RNF5, GANAB, KMT2A, MICALL1, TDO2, NPR3, SEC31A, P2RY13,
NXN, CCNA2, CARHSP1, DCPS, CDCA4, BST2, MUC5B, SHCBP1, TTTY15, HSD17B6, ANP32E, EIF2AK2, SLC25A37, FRAT2, SPA17, ALDH9A1, SULT1E1, FAM216A, BIRC5, RHOT1, SFTPA2, NPY1R, RABGAP1, IFIT1

Decreased expression (248):
XIC, SPINK1, CHAC1, STC2, SST, LSM5, SERPINB2, SLC38A1, DLK1, CPE, KLF4, SUPV3L1, HSPA1A, REG1A, PDGFD, AKAP12, ANK2, GPC3, LGALS4, RNASE1, SCG5, AKR1C2, CRABP2, GPNMB, THBS4,
CCL20, APOB, KANK1, IL32, QSOX1, TMEM176A, MAF, AGT, YTHDF1, PEG10, TARP, PRUNE2, TMEM176B, CD36, CFB, AOC1, PLIN2, MEN1, SPON2, MFAP5, C1S, APOA1, MT1M, GATA6, C1QA,
REG3A, UGDH, AKR1C1, STK10, CXCL12, ACAA2, RNPS1, PTN, ASNS, FOXO1, MKNK2, GLS, SLC18A1, FILIP1L, TAC1, AKR1B10, DYNLL1, TUBA4A, ACTC1, GADD45A, BMP2, MN1, IGHMBP2, FADS3, FHL1,
AZGP1, SPRY2, RTN2, CXCL14, ASS1, TENT5A, PRSS3, C14orf132, ABCA8, GARS1, HSPB1, PPP1R15A, CTSG, AKAP8, BTG2, TGFBR3, CLTB, ADAMTS5, REG1B, PCSK1, IFRD1, CA2, PEG3, SCGB1D2, TCTA,
GYG2, ALB, BTBD3, AFP, C2CD5, CCL4, ADM, IL17RB, ELANE, NIBAN1, TUFT1, SMC1A, BEX1, TTR, IFI27, FABP4, MXRA7, NSG1, CCN5, MEOX2, HSPB7, OLFML3, LGALS3BP, C3, TFPI2,
TTN, LYZ, GZMA, TPM4, GAREM1, DCK, TPSAB1, AREG, ZFP36, SLN, PFDN4, MAN1A1, BSG, TUBB2B, DNAJB1, P4HA2, XYLT1, NUPR1, SASH1, FMOD, FBXL14, ZC3H12A, GPX3, KLHL41, ZNF395,
MEG3, ATP1A2, ADRB2, HOXD1, SLC35G2, TRIB3, MMP19, SELENOP, GAL, BIN1, MPPED2, RRAGC, UPP1, MIR22HG, TRAF3IP2, KCTD12, CEBPG, FAM110B, ADIRF, ZDHHC13, BIK, RAB5IF, PCSK5, PHLDA3, TPD52L2,
CARD10, STX3, WARS1, HOMER3, ITGAM, RNF128, CRYAB, PRDX2, GSR, TFF1, GCG, CITED2, PFKFB3, SNRPD1, PPP2CB, CKM, PLXDC1, ITM2A, JMJD6, MID1IP1, ARFGAP3, SPINK4, PLAGL1, HSPA9, WT1,
CAMK1, IDH3B, PPP1R16B, PRSS8, DCN, CLDN7, RHOBTB3, YBX3, ELF4, ZMIZ1, GBA1LP, STK26, WSB2, ZIC1, PTPRE, MMP3, STK32B, KDM6A, SLC25A24, IL1B, GSDMB, APOA2, DDX39A, HSPA12A, MAFF,
MB, PRTN3, TES, ATF3, STAM, PYCARD, XCL1, TSPAN15, SLC2A6, GPRC5B, PPP2R5E, DCLK1, FBXL12, CCNE1, SLC16A1, HSPB8, CACNA1A, ACKR1, DHRS2, CGA, TOB2, DUSP1, TFF3
